Gene set: CRCGN016_MCF10A.WT.HP_24H:N22
Species: Homo sapiens
Database: Harmonizome dataset Carcinogenome Chemical Perturbation Carcinogenicity Signatures
Description: medroxyprogesterone 99.12 um perturbation at 24 h in MCF10A.WT.HP (Carcinogenome)
Set type: small molecule perturbation
Association: gene-small molecule perturbation associations by differential expression of gene following small molecule perturbation
Measurement: gene expression by L1000 assay

Increased expression (39):
NUCB2 DHRS2 POLD4 PPP1R13B SERPINE1 TBX2 GATA3 FDFT1 FHL2 MLLT11 TRIB3 AGR2 LRP10 HMGCR EDEM1 ST6GALNAC2 PKN1 INSIG1 ABL1 SQOR COPB1 FHOD1 COMP RIC8A TMEM41B
AAMDC DEF6 EMSY CALU TRIM6-TRIM34 SREK1IP1 FKBP14 SOAT2 SLC29A2 HMGA2 GLRX NIPSNAP1 NEDD4 UVRAG

Decreased expression (31):
- CD320 (CD320 molecule)
- CDC45 (cell division cycle 45)
- RPIA (ribose 5-phosphate isomerase A)
- CIAPIN1 (cytokine induced apoptosis inhibitor 1)
- ADRB2 (adrenoceptor beta 2)
- PSMB8 (proteasome 20S subunit beta 8)
- ATF5 (activating transcription factor 5)
- ARID4B (AT-rich interaction domain 4B)
- PRR15L (proline rich 15 like)
- CDKN1B (cyclin dependent kinase inhibitor 1B)
- CYCS (cytochrome c, somatic)
- VDAC1 (voltage dependent anion channel 1)
- CHMP4B (charged multivesicular body protein 4B)
- FASTKD5 (FASTK mitochondrial RNA regulator 5)
- NFIL3 (nuclear factor, interleukin 3 regulated)
- CDK4 (cyclin dependent kinase 4)
- TIMM44 (translocase of inner mitochondrial membrane 44)
- CCDC86 (coiled-coil domain containing 86)
- RRS1 (regulator of ribosome synthesis 1)
- TMEM50A (transmembrane protein 50A)
- SETMAR (SET and mariner transposase domain methyltransferase)
- NUP133 (nucleoporin 133)
- RPP40 (ribonuclease P/MRP subunit p40)
- HERC6 (HECT and RLD domain containing E3 ubiquitin protein ligase family member 6)
- TATDN2 (TatD DNase domain containing 2)
- CREG1 (cellular repressor of E1A stimulated genes 1)
- CSTF2 (cleavage stimulation factor subunit 2)
- NLRP2B (NLR family pyrin domain containing 2B)
- GLOD4 (glyoxalase domain containing 4)
- PDSS1 (decaprenyl diphosphate synthase subunit 1)
- URB2 (URB2 ribosome biogenesis homolog)
